# Parent-Of-Origin Bias Gene Levels GSE92521 1

Organism: Homo sapiens
Source: Enrichr library RNAseq Automatic GEO Signatures Human
Set type: genes differentially expressed between conditions of a GEO RNA-seq study

Up-regulated or higher (250):
IGHV2-26, PELO, IGLV3-25, IGLV2-14, BNIP3, PRELID2, TIMM17B, MYBPC2, IGKV2D-28, GHITM, AC093616.4, FGFRL1, PSMA6, NAMPT, CT45A5, IGHV3-73, TMEM258, SFXN4, VDAC1, IGKV1D-39, SOCS3, SNRPA1, SLC39A4, BSPRY, CYTIP,
PRF1, KCNK6, ARG2, DYNLT1, BEND5, IGKV1D-8, IGLV1-47, HLA-H, DHX58, PRSS21, IGHV3-20, HPCAL1, RNF7, ALDOC, ABTB2, THOC3, CH17-224D4.1, TBC1D3K, RCN3, IGHA1, IGLC2, IGLV6-57, ABCB7, IGHV3-33, PDCD1,
IGKV1-8, SIRAL2, AK2, RP11-466H18.1, NGLY1, CKB, SYTL3, TC2N, IGKV1D-17, HACL2, IGKV3-15, IGKV2-29, EFNA3, SLC31A1, IMPDH2, GATM, IGKV1-5, TBCA, IGLV1-44, LRRC32, EYA2, POLR1D, RP11-756A22.7, EGR3, SORD,
CCL25, AMN, GNL2, ATP5PO, EPS8L2, IGF1, MAP3K4, ANP32B, CLEC2B, PBDC1, PSMG2, IGHV4-28, NDUFAF2, IGHG4, COL9A3, UAP1, IGLC1, IGHV3-48, EFNA4, IGLV7-46, CXCL8, RASGEF1A, MRPL44, IGLV1-51, TXN,
CDC42EP5, IGKV1-12, SIAH2, CDKN2D, SLC25A37, IGHV3-23, AFG2B, IGHV5-51, PLEKHA7, PTMA, TENT4A, IGLV7-43, LMTK3, EIF4A1, PERM1, GLA, MNMIP1, IGLV4-69, IGHV3-49, MTFP1, IGHV4-39, NLRP7, RCC1, SH2D5, IGKV2-28,
IGKV1-27, IFNGR2, DNAH8, VGLL4, UTS2, TRDC, IGHV1-24, KCTD14, IGHV3-43, HID1, IGLV2-23, SLCO4A1, IGHV6-1, NUDT2, IGKV1-39, IGHV3-21, IGLV8-61, KARS1, GMDS, RP11-465B22.3, TMPRSS6, COX20P2, IGLV1-40, UBALD2, RALB,
PRDX4, SNRPEP4, STAT3, SYBU, MKRN2, MRGBP, IGHA2, IGLV3-1, BHLHA15, SLC2A3, CCNA1, VSIG10L, CDK7, IGLV5-45, IGKV2-30, SSTR3, CCDC110, PTPRO, IGHV1-46, GBP2, TMTC4, IFNA2, ZFP57, NPR1, IL10,
NR4A3, PPM1J, PSMA8, AC233755.2, GALNT2, PAM, SAT1, PPA1, IGKV3D-15, LRRC42, CH17-262H11.1, IL2RG, ABCG1, LTK, CAPN12, VMP1, IMPDH1, KCMF1, LIMS3, PDIA5, IGHV3-72, APOL3, AIMP1, HCG4P7, IGHV3-7,
FBXO7, MTX2, SART3, IGLJ3, IGHV3-15, PDGFB, ACOT9, WDFY1, DUSP5, IGHV1-3, CASP4, IGHV3-11, BIK, NARS2, IGHV4-4, FOSL2, RP11-705C15.2, NAMPTP1, ELL3, IMMP2L, IGLV2-11, IGKV1D-33, ATF3, RAB33A, KIF5C,
IGHG3, IGHG2, IGKV1-6, PNCK, IGKV1-9, IGHV3-30, TCAF2P1, BNIP3P1, IGHV1-18, IGHV3-53, DCUN1D5, ESR2, HILPDA, IGLV2-8, IGHV3-66, LIMA1, SRXN1, ABCB6, IGKV3-11, CD48, RPF1, NR4A1, AC009133.22, SLC8B1, TIMD4

Down-regulated or lower (250):
TFDP2 CICP14 C22orf46P NAP1L6P BTBD18 FZD4 IRAG2 IFT54 KANSL1 NUTM2B ABCA9 C1orf216 DENND2B NPFFR1 MACF1 JADE3 AC004980.7 SPDYE1 LRP12 RP11-539G18.1 PCDHGA1 C3orf62 CFAP70 RPS20P22 CORIN
SPDYE5 NAPRT SNHG33 KCNB1 PHYH ZFP42 RP11-454F8.2 EDA2R TMPPE ARMH4 NCKAP1 LRRK1 L3MBTL4 MYLK C12orf76 PLEKHG1 PHC1 KRABD2 ZNF471 GOLGA2P5 PCDHGA8 VAV3 RRN3P3 SLC2A11 DNAI4
STRADB EXOSC6 RP11-274B21.1 OSCP1 WDR73 RP11-111M22.2 RALGPS1 RMDN2 ASGR1 ALDH7A1 AGAP9 GTF2IRD2B PRAG1 SPDYE6 RP11-252A24.2 CASP16P MAGI2 SPDYE8 CCDC92 DMAP1 NPIPB4 RAB11FIP1P1 SPDYE10 BMS1P8 BACE1
NRP1 NUCLEOLINP1 LINC00680 POU6F1 ADGB NNAT ITK BMS1P1 RBMS2 SCUBE3 LPIN1 HHLA1 IFT27 ZNF853 CALB1 ZNF827 AGO4 MDH1B IGFL4 TXK DLC1 ZNF670-ZNF695 SPDYE15 UBE2Q2P1 GPX3
PROX2 WFDC1 SPDYE16 BMS1P2 RP11-564A8.8 SMG1P4 FAXDC2 KLC1 ARHGAP21 DOP1B CTD-2554C21.2 RP11-203I2.2 DLG5 RNF216P1 FECH MAPKAPK5 AC096582.9 CYP27C1 RP11-274B21.12 NDRG2 CKMT2 RP11-10O17.1 SPEF2 ZNF549 KIAA0825
LMLN CAPS XKR9 HNRNPA3P9 EP300 ZNF554 RP4-816N1.8 CYP3A5 RP11-216N14.7 AL023806.1 RP1-283E3.4 LRRC49 SPATA21 ZNF8 NDUFV3 LRRC74B ZNF398 XXBAC-B562F10.11 EREG FGF13 GTF2IRD2 CH507-9B2.1 ZNF547 SLC27A1 C5AR2
RP11-308D16.2 SYP MCF2L2 FAM161B ZNF329 KLHL42 HSD17B2 ZNF19 VSIG10 MYORG ERVW-1 TBC1D4 TENM4 GPR137C PCDH15 ZNF174 TSKU SIGLEC14 NBR2 GUSBP1 CATSPER2 MYO18A C1QTNF6 ZIK1P1 TMEM200A
GS1-124K5.2 ATP9B ZNF713 PLEKHM3 ABHD12B MFSD6L PLA2G2C GREM1 BHMT2 RASEF DNASE1 JAKMIP2 CA5A GTF2IP12 IPO5P1 SPATA31G1 CTD-2012J19.1 RPS26 RBPMS GPR68 HERC2P9 RP11-44M6.3 NPIPB5 TAF1 CLMP
PAQR8 CROCCP3 GVQW1 PARP15 RHOBTB2 KLHL6 OLFM5P BEND3P3 OLA1P3 UNC80 RDH16 ASCL1 ZNF445 GABRP TSPAN10 GSTO2 ANGPTL7 ARHGAP28 PEX6 DCBLD2 BLK AC007040.11 NEGR1 GPX7 RP11-295P9.13
GPR52 IFT22 MORN1 IQANK1 SNX29 TAS2R5 CC2D2A EFNA5 TSTD2 MYH11 TTC38 ZNF778 FRMD4B TYRO3 C17orf67 RPSAP41 RP11-266L9.1 SANBR POLR2J2 UGT2A1 ACTG1P9 POLR2J3 LBHD1 ZNF844 HLCS

Study: GSE92521
